CPC013 MCF7 6H-wortmannin-10.0
Homo sapiens, Enrichr library LINCS L1000 Chem Pert

Set type: genes differentially expressed after treatment with a drug or compound
Resource: https://clue.io/

Up-regulated or higher (78):
HSD17B11 COLGALT2 ARID4B CCKBR VCAM1 CRH PRP4K ADRA1A PTK2B ZNF365 IDUA CAPN10 ITGB4 ATP6V0A2 APRT FBXO24 NTRK1 CARMIL1 DST LOXL1 GNL3L SPINK2 CCDC144A DENR KPNB1
SNX6 MAP2K5 ACTL7A DPT ALPG PTPRC ADCYAP1 BNC2 CCNA2 CASKIN2 LOX HERC5 CFH BIRC2 C2CD2L APEH L1CAM CBLL1 IMPG1 ITGB1BP2 DHRS12 PROS1 ECHDC1 SLC30A10 GAPDH
BBS4 SORBS3 PNLIPRP2 RELB ADH5 SOD2 ELP3 LSM14A H2BC21 CCR1 IGHM DUSP22 PLXDC1 BRD3OS PLS1 ADD3 CAPN1 SPACA9 GTF2E2 CCL25 DYNC1LI2 AP3S2 ARHGAP6 ITIH3 DPM2
GTF2H3 TLCD3A ELAC2

Down-regulated or lower (47):
- SLF2 (SMC5/6 complex localization factor 2)
- RNMT (RNA guanine-7 methyltransferase)
- COL6A1 (collagen type VI alpha 1 chain)
- AQP9 (aquaporin 9)
- FAM149B1 (family with sequence similarity 149 member B1)
- ADA2 (adenosine deaminase 2)
- NUP210 (nucleoporin 210)
- ZMIZ1 (zinc finger MIZ-type containing 1)
- RAI14 (retinoic acid induced 14)
- GABRP (gamma-aminobutyric acid type A receptor subunit pi)
- BIN1 (bridging integrator 1)
- CNN3 (calponin 3)
- ACSBG1 (acyl-CoA synthetase bubblegum family member 1)
- EED (embryonic ectoderm development)
- BAHD1 (bromo adjacent homology domain containing 1)
- LPGAT1 (lysophosphatidylglycerol acyltransferase 1)
- GABRQ (gamma-aminobutyric acid type A receptor subunit theta)
- ARL1 (ARF like GTPase 1)
- DPP6 (dipeptidyl peptidase like 6)
- TXNL4B (thioredoxin like 4B)
- DUSP3 (dual specificity phosphatase 3)
- HS3ST1 (heparan sulfate-glucosamine 3-sulfotransferase 1)
- TUBB6 (tubulin beta 6 class V)
- ZNF586 (zinc finger protein 586)
- LINC01565 (long independently transcribed non-coding RNA 1565)
- MOG (myelin oligodendrocyte glycoprotein)
- MELK (maternal embryonic leucine zipper kinase)
- FAM163A (family with sequence similarity 163 member A)
- CROCC (ciliary rootlet coiled-coil, rootletin)
- GRM2 (glutamate metabotropic receptor 2)
- UFM1 (ubiquitin fold modifier 1)
- GRAMD4 (GRAM domain containing 4)
- CAPRIN2 (caprin family member 2)
- DUSP4 (dual specificity phosphatase 4)
- ALX4 (ALX homeobox 4)
- CPD (carboxypeptidase D)
- FXYD7 (FXYD domain containing ion transport regulator 7)
- ASGR1 (asialoglycoprotein receptor 1)
- ACAA1 (acetyl-CoA acyltransferase 1)
- ARSJ (arylsulfatase family member J)
- CHI3L1 (chitinase 3 like 1)
- ARHGAP25 (Rho GTPase activating protein 25)
- CAMK2A (calcium/calmodulin dependent protein kinase II alpha)
- NUSAP1 (nucleolar and spindle associated protein 1)
- CXCR4 (C-X-C motif chemokine receptor 4)
- GMDS (GDP-mannose 4,6-dehydratase)
- LIPA (lipase A, lysosomal acid type)
